Organism: Homo sapiens
Source: Enrichr library L1000 Kinase and GPCR Perturbations
Set type: genes differentially expressed after knockdown, knockout, mutation or overexpression of the named gene
Resource: https://clue.io/

Up-regulated or higher (300):
ABCB6 ACAP2 ACO2 ACOT11 ACOX3 ACTL7A ACVRL1 ADAMTS12 ADCY9 AGFG2 AGGF1 AGRP AKAP13 ALPI AMHR2 AMMECR1 AMOT ANK2 ANKMY1 ARHGAP24 ARHGEF15 ARL4D ARMH3 ATP6V0A1 ATP9B
ATXN8OS BAZ2A BCAP29 BCL2L10 BCL7B BMX BTG4 C22orf31 C2CD2 CABP5 CABYR CACNA1G CALCRL CALML3 CAPN10 CBY1 CDC42BPA CDX4 CELSR1 CEP112 CER1 CFAP74 CHRNB3 CLCN4 CLN6
CLOCK CNTNAP3B COPZ2 CRHR2 CROCC CRYBG2 CST8 DCAF13 DCAF4 DCAF6 DCHS2 DEPDC5 DIPK2B DLGAP1 DNAJC16 DRICH1 DUSP21 DZIP1 ELAC1 EMID1 EMX1 ENTPD7 EPB41L5 EPHA1 EPHB1
ESS2 FAM186A FAM90A1 FBLN2 FKBPL FLJ11292 FN3K FPGT FRK FUT5 FZD8 GADD45GIP1 GBX1 GOLGA1 GPATCH4 GPR31 GPR50 GRIN2C GRIN2D GRK4 GRM6 GSTZ1 GTPBP1 GUCA1B GUCY1A2
GUCY1B2 H3C6 H4C1 H4C7 H6PD HDAC11 HKDC1 HLA-DRB6 HMGB1 HOXA4 HOXA6 HSPB2 HTR1A HTRA2 ICOSLG IFT27 IFT70A IFT88 IKZF4 IL33R IL36R IMPACT IMPG2 INPP5A INVS
KANK3 KAZALD1 KAZN KCNAB3 KCNC4 KCNJ9 KDM4A KLHL1 KLHL35 KLK13 KLK14 KRT85 LCAT LHCGR LLPH LMF2 LOC100131510 LOC100288594 LOC257152 LOC282997 LOC647070 MAGEA8 MAPK8IP3 MATN1 MATN4
MC3R MEAK7 MECR MED8 MEF2D MFAP3L MMRN2 MOCS1 MOS MRPS18A MTERF4 MTMR3 MTNR1B MTUS1 MYO15B MYOC NAGLU NCOR2 NCR2 NEK11 NEUROG3 NFATC4 NIPSNAP3B NOL10 NOL12
NOP14-AS1 NOX3 NPBWR2 NPFF NPPA NR2C1 NRG2 NRIP2 NUP214 ODAD2 OGFOD2 OR12D3 OR5I1 OR7C2 OSGIN2 PART1 PCBP2 PCYT1A PDE11A PDE6B PER2 PEX26 PICK1 PIWIL2 PKNOX2
PLA2G2E PLA2G6 PLA2R1 PMFBP1 POFUT2 POU6F1 PPFIBP2 PPIAL4A PPIP5K1 PPP1R13B PPY PRAMEF10 PRDM12 PRKAG2 PRMT8 PROP1 PRR14L PSG11 PSMD9 PSPN PZP QTMAN RAB1A RABL3 RAN
RAPGEF3 RARB RASGRF1 RAX RBM19 RBM26 RCVRN RNF19A RPL3 RPL36AL RPN1 RPS16 RPS28 RTCA RXFP3 SCAP SCN8A SCNN1G SDHB SGCD SIGLEC9 SIK2 SLC12A4 SLC1A7 SLC25A17
SLC35A2 SLK SMG6 SNAPC5 SNTB2 SNTG2 SPIDR SRR SRRM1 STEAP1B SUGP1 SUOX SYNE1 TAS2R14 TBC1D22A TEK TEX28 TEX41 THRB TMEM120B TNK2 TNNI3K TNR TNS2 TNXB
TPT1 TRIP11 TRMT2A TUBA1B TUBA1C TXNRD3 UBC URB1 VDAC1 VPS13D VWA7 YKT6 ZC2HC1C ZFYVE9 ZHX3 ZMYM4 ZNF14 ZNF205-AS1 ZNF221 ZNF34 ZNF507 ZNF688 ZNF710 ZNF79 ZNF821

Down-regulated or lower (300):
INCENP TLL1 BPY2 RECQL5 RFPL1 TSPAN2 NIN GPR37L1 KCNB2 LOC100127886 STRN ZNF614 TAS2R8 RPS2 RNGTT RGS6 RPS6 GNRH1 CLDN14 OGFR CSN1S1 ZNF154 SPO11 IFNA1 TAS2R7
PCDHGB6 TTC38 ZNF197 TEX12 CCDC82 LINC00837 RPL11 MTMR7 ZNF286A LAMB4 GRM8 ELOA2 SLC25A6 NDUFAF5 TRIO IFNA10 MORC1 PDE6C ZNF214 FBXO40 PAX4 JAK3 MED27 MIP LILRP2
DYRK1A PTAFR GPR135 IFNA16 ZNF613 ZNF780B TMEM156 RFX3 AZGP1P1 PRKAA2 RAVER2 DIAPH1 KIF24 PBRM1 DELEC1 GSN-AS1 ZNF362 ZNF471 CLTB IGHV5-78 SCN2B IL18RAP CHRNA6 SP2 MTAP
SLC22A11 TCP10L3 FBXO4 MGC4859 PKD2L2 CDH9 MAP2K7 AKIRIN2-AS1 EXOSC1 C13ORF41 GABRA3 DBF4B FOXE3 AGBL3 NF1 FAM224A SAP30BP PPP1R3A RUNX1 TAS2R9 SLC6A16 ERC2-IT1 LY6G6E SLC66A3 ALDOA
SIGLEC8 CEP41 OTOF C1orf159 CCDC57 POU6F2 G3BP1 CXCR3 GP5 EXOC6B PSORS1C1 KRTAP9-9 BTC PCDHB3 MAGOH2P XIST KIAA0408 OTULINL OR3A2 PRIM2 GGA3 OR2J2 SPICE1 PRSS53 CCR4
MTNR1A ALOXE3 LOC57399 KCNJ5 GRIP1 PTTG2 HNRNPA3P1 PTPRJ CDKN2D SLC45A2 TEF CNPY4 STAMBPL1 TBX4 KIR2DL4 MBOAT7 MAGEC2 GSTCD NEU2 MAGEC3 TNP2 CCZ1 GIPR CEP295 CFAP43
EEF2 LRRC41 DCLK2 SCNN1D AP4E1 PRKCA TAS2R4 GCM2 GJA9 C3orf36 OR1E1 SYDE1 SLC19A4P ADRA1A TLR8 DKFZP434C153 ANKRD36BP2 NYX WNT10B OR1A1 HS3ST3B1 EIF3E BRD7P3 CFAP68 ADCY10
DIAPH3 SMAD6 KRTAP5-9 ZNF749 FRMPD4 LOC100131532 MS4A5 PPIA TSPY1 KNL1 CDC25C PCDHGA1 ZFP64 SLC26A1 ZNF550 FCGR1A LFNG VENTXP1 RPL29 CNGB3 ZSCAN12 GPATCH2L B3GALT1 SLC34A1 RPL18
PCDHB8 PPARA PCDHB17P MYF5 LOC1720 LOC100287483 ANP32A-IT1 IGH MSH4 INPP4A ALX3 CYRIB OR7E87P FAM204A LILRA1 ZNF80 IL9R ACKR2 THAP3 KRT84 SUMO4 OGG1 IFNA8 MED25 HRH4
ATOH1 OTUD7B DRD3 OR7A10 SP4 HCRTR1 XIAP RAD21L1 POU3F3 HOXB8 RPL7 NPHP1 USP22 MYO3A VAMP7 ZNF493 PRY TRMT44 BRF1 KCNH6 WDR76 VPS53 DGKE ZNF407 CASP2
TEX13A DMC1 LCOR PURG TTTY2 ADGB HPSE2 HTR1D ZNF484 RPL10 PCNX1 LRRC75B AMELY EIF1B GJA8 CEP97 CYP4A22 IFNA5 MYCBP TAAR3P LOC51145 CDY1 TACR1 TSBP1 CD24
CEP152 CACNG5 TEX13B ZNF814 CYP2U1 ZFX GPR32 DCAF7 CDC14A HCN4 BCKDHB ADAM3A LOC100505960 MROH9 KHDRBS2 PCDHA6 PLAAT2 PHF2 GLRA3 PIK3R4 CLCA3P RBMY2FP IFNW1 SNX29P2 USP49

Gene list: PKN2 knockdown 96h MCF7
